Set: CPC002 HA1E 6H-fenofibrate-10.0
Species: Homo sapiens
Database: Enrichr library LINCS L1000 Chem Pert
Set type: genes differentially expressed after treatment with a drug or compound
Resource: https://clue.io/

Up-regulated or higher (96):
AAK1, AASS, ABCA4, AKAP13, ALG12, ANK1, APMAP, ARID4B, ASPN, ATAD2, ATP2A3, ATP6V0B, BRD3OS, CCHCR1, CCL5, CEP76, CPD, CUL9, CXCL2, DHX9, DNAI2, DTX2, DYRK1B, EHMT1, FOXC2,
FRMPD1, FTSJ1, GAPDH, GJB3, HDC, HTR5A, IGHM, IPO9, ITCH, ITSN2, JMJD7, JPT2, KAT7, KBTBD11, KBTBD2, KCND3, KCNK5, KDELR2, KHDRBS3, KLHL26, KLHL9, KRIT1, L1CAM, LHCGR, LSM14A,
MARS1, NPAS2, NPEPL1, NPRL3, OGT, PDE4DIP, PGGHG, PIGH, PKLR, PLCE1, POLR1HASP, PRPF18, PRY, REEP4, RPA1, RREB1, RTN3, SMC3, SMYD3, SOS2, SOX11, TAOK2, TMEM106C, TXNRD1, UBAP2L,
WNT7A, WSB2, XPNPEP2, ZNF148, ZNF329, ZNF362, ZNF787, ZNF839, ZNF84, ZNF93, ZNHIT1, ZNHIT3, ZNHIT6, ZNRF4, ZP2, ZPBP, ZRSR2, ZSCAN12, ZSCAN16, ZYX, ZZEF1

Down-regulated or lower (31):
AKR1C1, ALAS1, AP1M2, ARHGAP25, ARPP19, ATXN7L1, BABAM2, BBX, BCL7A, CALCB, CALR, CDC42BPA, CLDN7, CNTN2, CSNK1A1, DAO, DR1, EIF1AX, ESRRA, FAM120A, GABRA4, GGA2, HADH, IARS2, KIF20A,
L1CAM, L1TD1, NFATC4, TERT, ZNF821, ZNF862
